# RPS24

Organism: Homo sapiens
Source: CM4AI KOLF21J CRISPRi Gene Perturbation Atlas, Harmonizome

Up-regulated genes (299):
A1CF, AARD, ABCA6, ABCC6, ABCG4, ABHD1, ABHD15, ACSS1, ADAM28, ADH4, ADNP, ADRA2A, ADRB2, ALDH3B1, ALDH8A1, AMH, AMPD1, ANGPTL3, ANKK1, ANKRD31, ANKRD53, ANKRD61, ANXA4, APOC4, ARMS2,
ATAD3C, ATP6V0A4, BCAS3, BEAN1, BMP5, BRINP2, C11orf96, C19orf38, C1QTNF2, C20orf204, C22orf31, C4orf36, C5AR1, CAMK2B, CARNS1, CASP7, CCDC110, CCDC138, CCDC17, CD164L2, CD22, CFAP141, CFAP73, CHCT1, CHL1,
CHRNB4, CIMAP1D, CLCNKA, CLEC18B, CLIC5, CNOT7, COLEC10, COX7A1, CPLX1, CREB3L2, CSGALNACT1, CSMD3, CSRP3, CUBN, CYS1, DEFB108B, DEGS2, DKK1, DLD, DLK2, DNAAF6, DPH1, DPPA3, DXO, DYNC1LI1,
EDN1, ENTPD3, EPHA3, EPHA5, ERFE, F5, FAIM2, FAM120B, FAM135B, FAM186B, FAM209A, FAT2, FCGBP, FERMT3, FGD3, FLNC, FOSB, GABRR1, GAP43, GJD3, GLDN, GNAT2, GPR20, GPX2, GREM2,
GRM1, GTF2IRD2, HCRTR1, HCRTR2, HES3, HLA-C, HLA-DOB, HLA-DRA, HMBOX1, HSD17B1, HSF2BP, ICAM4, IFI35, IL12A, IL17D, IL32, INKA2, IPO9, IQCC, IRF8, IRX1, IRX3, ITCH, ITGA4, JPH2,
JSRP1, KASH5, KCNJ13, KDM2A, KIRREL2, KLF4, KLHL34, KLK15, KLK8, LAMB3, LDB3, LHFPL7, LIME1, LRAT, LRCH1, LRRC66, LRRD1, LRRIQ4, MADCAM1, MAFK, MAP1LC3C, MAP4K3, MAPKAPK3, MDH1B, MEN1,
MICU1, MMP19, MMP2, MMP28, MPL, MRPS28, MSX1, MTARC2, MUS81, MYF6, MYH2, MYLK2, MYO16, MYOM2, NBPF10, NCR1, NFATC3, NFILZ, NLRP1, NOS2, NPPA, NRP1, NUAK2, NWD2, ODAD1,
ONECUT2, OR2A42, OR2A7, OR52P1, OR5B12, OVCH2, P2RX7, PADI2, PANO1, PCDH17, PCDHA4, PCDHGA9, PEBP4, PELI3, PFN4, PJVK, PKHD1, PLA2G7, PLAAT5, PLCXD3, PLD6, PLK5, PNMT, POLR2I, PPP1R14C,
PPP1R26, PRDM15, PRH2, PRICKLE4, PRSS36, PRTN3, PTAR1, PTK2, RASGRF1, RDH16, RMP64, ROPN1L, RPGRIP1, RPH3A, RPIA, RSPH14, RTN4RL1, SAMD15, SAP25, SCN2A, SEZ6L, SFRP4, SIGLEC10, SIRPA, SIRT4,
SLC16A2, SLC22A14, SLC27A5, SLC35E4, SLC46A1, SLCO1B1, SLCO2B1, SMARCA4, SMCO2, SMIM10L2A, SMIM36, SMIM43, SOX6, SPATA9, SPDEF, SPECC1L, SPEF2, SPMIP2, SPRY1, SPTB, SPX, STAC2, TBC1D3B, TBC1D5, TBX18,
TCEANC, TDRD6, TEDC1, TENM3, TENT5B, TFAP2E, TGM7, TLR8, TMBIM1, TMEM131, TMEM196, TMEM219, TMEM255A, TMEM63B, TMPRSS11D, TMPRSS9, TNFAIP6, TNFSF15, TP53INP2, TPH1, TPPP3, TRAF1, TRHR, TRPV6, TRUB1,
TSHZ1, TWIST2, TYW3, UNC13D, UPK3A, UQCRQ, VASN, VIT, VSIG10L2, VSTM5, VWA3A, XKR4, YIPF1, ZBTB16, ZC3H11A, ZC3H12D, ZGLP1, ZMPSTE24, ZNF157, ZNF234, ZNF442, ZNF571, ZNF688, ZNF784
